Gene set: BRD-K83963101_MLN-8054_PC3_24_h_1.11_um
Species: Homo sapiens
Database: Harmonizome dataset LINCS L1000 CMAP Signatures of Differentially Expressed Genes for Small Molecules
Set type: small molecule perturbation
Association: gene-small molecule associations by differential expression of gene following small molecule perturbation
Measurement: gene expression by L1000 assay

Increased expression (49):
- CXCR4 (C-X-C motif chemokine receptor 4)
- NLRP2 (NLR family pyrin domain containing 2)
- FXYD5 (FXYD domain containing ion transport regulator 5)
- SLC39A8 (solute carrier family 39 member 8)
- FST (follistatin)
- SLC39A14 (solute carrier family 39 member 14)
- TFRC (transferrin receptor)
- MAGEA6 (MAGE family member A6)
- H2BC12L (H2B clustered histone 12 like)
- SPP1 (secreted phosphoprotein 1)
- CNOT4 (CCR4-NOT transcription complex subunit 4)
- DNAJB6 (DnaJ heat shock protein family (Hsp40) member B6)
- XIST (X inactive specific transcript)
- H2AC6 (H2A clustered histone 6)
- ASS1 (argininosuccinate synthase 1)
- ELL2 (elongation factor for RNA polymerase II 2)
- MT1F (metallothionein 1F)
- GRWD1 (glutamate rich WD repeat containing 1)
- LPL (lipoprotein lipase)
- 1060P11.3
- C6orf62 (chromosome 6 open reading frame 62)
- CCNB2 (cyclin B2)
- MT1M (metallothionein 1M)
- MT1HL1 (metallothionein 1H like 1)
- COL9A3 (collagen type IX alpha 3 chain)
- DMD (dystrophin)
- MT1G (metallothionein 1G)
- MAGEA12 (MAGE family member A12)
- MT1H (metallothionein 1H)
- TSPYL5 (TSPY like 5)
- SERPINE2 (serpin family E member 2)
- MAGEA3 (MAGE family member A3)
- MAGEA1 (MAGE family member A1)
- RBMS1 (RNA binding motif single stranded interacting protein 1)
- H2BC12 (H2B clustered histone 12)
- PHLDA1 (pleckstrin homology like domain family A member 1)
- MYO1B (myosin IB)
- SORBS3 (sorbin and SH3 domain containing 3)
- SATB2 (SATB homeobox 2)
- CXCL8 (C-X-C motif chemokine ligand 8)
- ZFP36L2 (ZFP36 like 2 zinc finger CCCH-type)
- POSTN (periostin)
- MT1E (metallothionein 1E)
- LPIN1 (lipin 1)
- SLC30A1 (solute carrier family 30 member 1)
- FGF13 (fibroblast growth factor 13)
- H2BC8 (H2B clustered histone 8)
- ATMIN (ATM interactor)
- H2BC9 (H2B clustered histone 9)

Decreased expression (51):
- AGR2 (anterior gradient 2, protein disulphide isomerase family member)
- AKR1C1 (aldo-keto reductase family 1 member C1)
- AKR1C2 (aldo-keto reductase family 1 member C2)
- ALDH3A2 (aldehyde dehydrogenase 3 family member A2)
- ALOX15B (arachidonate 15-lipoxygenase type B)
- ANO1 (anoctamin 1)
- ASRGL1 (asparaginase and isoaspartyl peptidase 1)
- CCDC85B (coiled-coil domain containing 85B)
- CLGN (calmegin)
- CSTA (cystatin A)
- CTSH (cathepsin H)
- CYB5A (cytochrome b5 type A)
- DDX3Y (DEAD-box helicase 3 Y-linked)
- FGL2 (fibrinogen like 2)
- FIS1 (fission, mitochondrial 1)
- FOXA1 (forkhead box A1)
- FXYD3 (FXYD domain containing ion transport regulator 3)
- GPX2 (glutathione peroxidase 2)
- GSAP (gamma-secretase activating protein)
- GZMA (granzyme A)
- HLA-DQA1 (major histocompatibility complex, class II, DQ alpha 1)
- HLA-DQB1 (major histocompatibility complex, class II, DQ beta 1)
- HPGD (15-hydroxyprostaglandin dehydrogenase)
- HSD11B1 (hydroxysteroid 11-beta dehydrogenase 1)
- IGHM (immunoglobulin heavy constant mu)
- LYZ (lysozyme)
- MAPKAPK3 (MAPK activated protein kinase 3)
- MBP (myelin basic protein)
- MLPH (melanophilin)
- MSMB (microseminoprotein beta)
- MUC4 (mucin 4, cell surface associated)
- NKG7 (natural killer cell granule protein 7)
- PAN2 (poly(A) specific ribonuclease subunit PAN2)
- PLAC8 (placenta associated 8)
- RNASE4 (ribonuclease A family member 4)
- RPS4Y1 (ribosomal protein S4 Y-linked 1)
- SERPINF1 (serpin family F member 1)
- SLC15A2 (solute carrier family 15 member 2)
- SPAG16 (sperm associated antigen 16)
- SPDEF (SAM pointed domain containing ETS transcription factor)
- SPON2 (spondin 2)
- TARP (TCR gamma alternate reading frame protein)
- TMEM176B (transmembrane protein 176B)
- TNFRSF21 (TNF receptor superfamily member 21)
- TOMM70 (translocase of outer mitochondrial membrane 70)
- TP53TG1 (TP53 target 1)
- TSPAN1 (tetraspanin 1)
- VNN1 (vanin 1)
- WFDC2 (WAP four-disulfide core domain 2)
- YBX3 (Y-box binding protein 3)
- ZNF589 (zinc finger protein 589)
